CPC006 HEPG2 6H-salermide-120.0
Homo sapiens, Enrichr library LINCS L1000 Chem Pert

Set type: genes differentially expressed after treatment with a drug or compound
Resource: https://clue.io/

Up-regulated or higher (56):
AASS APMAP ARID5B BAP1 BATF C11orf71 CACNG4 CACNG5 CALU CARMIL1 CCDC59 CCHCR1 CCL25 CDH3 CEP72 CEP76 COPZ2 DGCR11 DNAI2 DPYSL3 FAIM FBXL12 GJB3 GLP2R GPRASP3
HMOX1 HNF4G HOMER2 HOXB8 JPT2 KCNA6 KCND3 KLF3-AS1 LAP3 LARP1 LRRC14 MCTP1 MIF MPP3 MVB12B NOX4 NPHP4 NR4A3 P2RY13 PAX4 PLCE1 PRCP SLC5A6 SMNDC1 TG
TPI1 UBQLN2 UTP14A ZWILCH ZXDB ZXDC

Down-regulated or lower (62):
AFF1, ANK2, ARHGAP35, ASGR1, ASGR2, ATP9A, AZGP1, BAZ2A, CCDC15, CD68, CD7, CGREF1, CHRNB1, CPS1, CPS1-IT1, DAP, DENR, DLK1, DNAH3, ERC2, ETF1, FAM135A, FBXO38, FGA, GCAT,
LDOC1, MTCL1, NSUN7, PIK3CA, PLOD2, PLP1, PLS3, PLXNA1, PODXL, POLR1HASP, PPP2R5D, RAB11FIP2, RFPL2, RFX1, RNASEH2A, RPL18, SERPINB3, SIKE1, SLC22A1, SLC30A10, SLC38A6, SLC3A2, SPINK2, SPPL2B, SRPK3,
SSTR3, STX4, TIMCC, UBE2J1, ZNF839, ZNF84, ZP2, ZPBP, ZSCAN12, ZSCAN16, ZYX, ZZEF1
